Imiquimod (maleate)_HEC-1-A
Homo sapiens, Harmonizome dataset Tahoe Therapeutics Tahoe 100M Perturbation Atlas

Imiquimod (maleate) perturbation in HEC-1-A cell line (Tahoe Therapeutics)

Set type: drug perturbation
Association: gene-drug perturbation associations by differential expression of gene following drug perturbation
Measurement: gene expression by RNA-seq

Increased expression (100):
- ZNF292 (zinc finger protein 292)
- APP (amyloid beta precursor protein)
- TBL1XR1 (TBL1X/Y related 1)
- RNF145 (ring finger protein 145)
- MATR3 (matrin 3)
- KDM3A (lysine demethylase 3A)
- PPP2R2A (protein phosphatase 2 regulatory subunit Balpha)
- UGCG (UDP-glucose ceramide glucosyltransferase)
- NCKAP1 (NCK associated protein 1)
- WAC (WW domain containing adaptor with coiled-coil)
- ERO1A (endoplasmic reticulum oxidoreductase 1 alpha)
- NPEPPS (aminopeptidase puromycin sensitive)
- ANKRD10 (ankyrin repeat domain 10)
- RLF (RLF zinc finger)
- KMT2E (lysine methyltransferase 2E (inactive))
- PGK1 (phosphoglycerate kinase 1)
- TMSB4X (thymosin beta 4 X-linked)
- TFG (trafficking from ER to golgi regulator)
- ELF3 (E74 like ETS transcription factor 3)
- USP9X (ubiquitin specific peptidase 9 X-linked)
- FXR1 (FMR1 autosomal homolog 1)
- OGA (O-GlcNAcase)
- FHIP1A (FHF complex subunit HOOK interacting protein 1A)
- TOP2B (DNA topoisomerase II beta)
- FNBP1L (formin binding protein 1 like)
- USP3 (ubiquitin specific peptidase 3)
- CDC73 (cell division cycle 73)
- NAMPT (nicotinamide phosphoribosyltransferase)
- ANKRD28 (ankyrin repeat domain 28)
- DHX9 (DExH-box helicase 9)
- ARL6IP1 (ARL6 interacting reticulophagy regulator 1)
- MKLN1 (muskelin 1)
- PPP2CA (protein phosphatase 2 catalytic subunit alpha)
- HELZ (helicase with zinc finger)
- CLINT1 (clathrin interactor 1)
- PUM1 (pumilio RNA binding family member 1)
- HSPA5 (heat shock protein family A (Hsp70) member 5)
- MAP3K2 (mitogen-activated protein kinase kinase kinase 2)
- PUM2 (pumilio RNA binding family member 2)
- TRA2A (transformer 2 alpha homolog)
- MARCHF6 (membrane associated ring-CH-type finger 6)
- UBE2E1 (ubiquitin conjugating enzyme E2 E1)
- SNX4 (sorting nexin 4)
- SLC25A36 (solute carrier family 25 member 36)
- ACTR3 (actin related protein 3)
- RAD21 (RAD21 cohesin complex component)
- QKI (QKI, KH domain containing RNA binding)
- TM9SF3 (transmembrane 9 superfamily member 3)
- LRRFIP2 (LRR binding FLII interacting protein 2)
- PDS5B (PDS5 cohesin associated factor B)
- PARD3 (par-3 family cell polarity regulator)
- ERRFI1 (ERBB receptor feedback inhibitor 1)
- SLMAP (sarcolemma associated protein)
- PNISR (PNN interacting serine and arginine rich protein)
- KDM6A (lysine demethylase 6A)
- PRRC2C (proline rich coiled-coil 2C)
- VAPA (VAMP associated protein A)
- CNOT4 (CCR4-NOT transcription complex subunit 4)
- MIER1 (MIER1 transcriptional regulator)
- SMG7 (SMG7 nonsense mediated mRNA decay factor)
- RPL4 (ribosomal protein L4)
- SPOPL (speckle type BTB/POZ protein like)
- AP3S1 (adaptor related protein complex 3 subunit sigma 1)
- WDFY3 (WD repeat and FYVE domain containing 3)
- CCNL1 (cyclin L1)
- NPM1 (nucleophosmin 1)
- RBM27 (RNA binding motif protein 27)
- ARID4B (AT-rich interaction domain 4B)
- NDFIP1 (Nedd4 family interacting protein 1)
- KPNB1 (karyopherin subunit beta 1)
- CCNT2 (cyclin T2)
- RSRC2 (arginine and serine rich coiled-coil 2)
- RAB1A (RAB1A, member RAS oncogene family)
- SINHCAF (SIN3-HDAC complex associated factor)
- CAMTA1 (calmodulin binding transcription activator 1)
- CTNNB1 (catenin beta 1)
- WDR45B (WD repeat domain 45B)
- MEF2A (myocyte enhancer factor 2A)
- PPP2R5E (protein phosphatase 2 regulatory subunit B'epsilon)
- RAD23B (RAD23 nucleotide excision repair protein B)
- OSBPL9 (oxysterol binding protein like 9)
- PPP1CB (protein phosphatase 1 catalytic subunit beta)
- KMT2C (lysine methyltransferase 2C)
- DYRK1A (dual specificity tyrosine phosphorylation regulated kinase 1A)
- RIOK3 (RIO kinase 3)
- GNAI3 (G protein subunit alpha i3)
- AFDN (afadin, adherens junction formation factor)
- HIF1A (hypoxia inducible factor 1 subunit alpha)
- SNX9 (sorting nexin 9)
- KDM1A (lysine demethylase 1A)
- TFDP2 (transcription factor Dp-2)
- H1-0 (H1.0 linker histone)
- ANP32A (acidic nuclear phosphoprotein 32 family member A)
- COPS2 (COP9 signalosome subunit 2)
- RYK (receptor like tyrosine kinase)
- DHX15 (DEAH-box helicase 15)
- ELF2 (E74 like ETS transcription factor 2)
- G3BP1 (G3BP stress granule assembly factor 1)
- FAM168B (family with sequence similarity 168 member B)
- CYP51A1 (cytochrome P450 family 51 subfamily A member 1)

Decreased expression (100):
TMSB10 MT2A GAPDH ASPH RAD51B FTL AGAP1 PRELID2 PAX8 ACTG1 NDRG1 POTEF HMGA2 EGFR HMGA1 RPL35A SVIL IMMP2L SIPA1L3 FHIT FLNA PSD3 CD44 PKM ALCAM
RPS19 CREB5 BRIP1 PCSK5 RPL31 RPL23 HSP90AA1 FLNB DLC1 RPS6 ZBTB20 RPS8 BPTF SEPTIN9 IGFBP3 DIAPH3 ATXN1 UACA LPP RBMS3 RPL28 RPL9 RPL37A INTS6 RUNX1
TTC3 ITGA6 GPR39 LAMC2 RNF213 GBE1 MYO1E P4HB MACROD2 ITGA3 LRBA HERC4 RPS12 ATG7 BICD1 LRRFIP1 FNIP1 PATJ SMC4 PCED1B TPM4 OSBPL10 RPL19 SHANK2 TBC1D5
KRT7 TBC1D22A DOCK1 DSCAML1 IARS1 PFN1 EXOC4 ZNF638 LAMA4 PMEPA1 RPLP2 EHBP1 HIVEP2 ASAP2 LIMCH1 RPS14 PHLDB2 CDK13 UBE2E2 ZSWIM6 RPLP1 ERBIN SMYD3 RPL32 TNIK
